Organism: Homo sapiens
Source: Harmonizome dataset LINCS L1000 CMAP Signatures of Differentially Expressed Genes for Small Molecules
Set type: small molecule perturbation
Association: gene-small molecule associations by differential expression of gene following small molecule perturbation
Measurement: gene expression by L1000 assay

Increased expression (80):
- 1060P11.3
- AARS1 (alanyl-tRNA synthetase 1)
- ANPEP (alanyl aminopeptidase, membrane)
- AOAH (acyloxyacyl hydrolase)
- ASNS (asparagine synthetase (glutamine-hydrolyzing))
- BEX1 (brain expressed X-linked 1)
- BID (BH3 interacting domain death agonist)
- CASP1 (caspase 1)
- CCL8 (C-C motif chemokine ligand 8)
- CCND2 (cyclin D2)
- CCR1 (C-C motif chemokine receptor 1)
- CD86 (CD86 molecule)
- CDH1 (cadherin 1)
- CEBPG (CCAAT enhancer binding protein gamma)
- CHMP4A (charged multivesicular body protein 4A)
- CHN2 (chimerin 2)
- CLEC4A (C-type lectin domain family 4 member A)
- CYP1B1 (cytochrome P450 family 1 subfamily B member 1)
- CYP51A1 (cytochrome P450 family 51 subfamily A member 1)
- DDIT3 (DNA damage inducible transcript 3)
- DDIT4 (DNA damage inducible transcript 4)
- DDX3Y (DEAD-box helicase 3 Y-linked)
- DEPP1 (DEPP autophagy regulator 1)
- DNAJB9 (DnaJ heat shock protein family (Hsp40) member B9)
- FADS1 (fatty acid desaturase 1)
- GABRE (gamma-aminobutyric acid type A receptor subunit epsilon)
- H2BC8 (H2B clustered histone 8)
- H4C3 (H4 clustered histone 3)
- HERPUD1 (homocysteine inducible ER protein with ubiquitin like domain 1)
- HES1 (hes family bHLH transcription factor 1)
- HMGCR (3-hydroxy-3-methylglutaryl-CoA reductase)
- HMGCS1 (3-hydroxy-3-methylglutaryl-CoA synthase 1)
- HNMT (histamine N-methyltransferase)
- IFIH1 (interferon induced with helicase C domain 1)
- IGFBP2 (insulin like growth factor binding protein 2)
- IGFBP5 (insulin like growth factor binding protein 5)
- IGFBP7 (insulin like growth factor binding protein 7)
- IQGAP1 (IQ motif containing GTPase activating protein 1)
- IRS2 (insulin receptor substrate 2)
- KDM5D (lysine demethylase 5D)
- KLHL24 (kelch like family member 24)
- LDLR (low density lipoprotein receptor)
- LGALS2 (galectin 2)
- MKNK1 (MAPK interacting serine/threonine kinase 1)
- MSMO1 (methylsterol monooxygenase 1)
- MT1E (metallothionein 1E)
- MT1F (metallothionein 1F)
- MT1G (metallothionein 1G)
- MT1M (metallothionein 1M)
- MTHFD2 (methylenetetrahydrofolate dehydrogenase (NADP+ dependent) 2, methenyltetrahydrofolate cyclohydrolase)
- MYO10 (myosin X)
- NT5E (5'-nucleotidase ecto)
- NUPR1 (nuclear protein 1, transcriptional regulator)
- PLCB1 (phospholipase C beta 1)
- RASSF2 (Ras association domain family member 2)
- RNASE6 (ribonuclease A family member 6)
- RTN1 (reticulon 1)
- RUBCNL (rubicon like autophagy enhancer)
- SATB2 (SATB homeobox 2)
- SCD (stearoyl-CoA desaturase)
- SEC63 (SEC63 protein translocation regulator)
- SERPINA1 (serpin family A member 1)
- SLC11A2 (solute carrier family 11 member 2)
- SLC3A2 (solute carrier family 3 member 2)
- SLC7A1 (solute carrier family 7 member 1)
- SNHG32 (small nucleolar RNA host gene 32)
- SOX9 (SRY-box transcription factor 9)
- SQLE (squalene epoxidase)
- STC2 (stanniocalcin 2)
- SUB1 (SUB1 regulator of transcription)
- TF (transferrin)
- TFF3 (trefoil factor 3)
- TMEM176B (transmembrane protein 176B)
- TMT1A (thiol methyltransferase 1A)
- TRIB3 (tribbles pseudokinase 3)
- TSPYL5 (TSPY like 5)
- UBXN4 (UBX domain protein 4)
- VCAN (versican)
- ZNF586 (zinc finger protein 586)
- ZNF91 (zinc finger protein 91)

Decreased expression (56):
EFEMP1 CD59 STUB1 MYCBP RRS1 PRKAR2B TSPAN3 TBC1D16 CAV2 TPSB2 TPM4 CDC25A IGKV1-5 CSRP2 RBPMS SLC75A1 XIST WDR1 GRWD1 NNMT MAOB SRPX CAV1 GAS1 ZYX
DBN1 RRM2 CCN2 CRISP3 ARG1 CAVIN1 SLPI TCN1 HPGD CCND3 TPSAB1 ANXA6 CADM1 PSME3 LAMC1 SLC2A1 ARHGDIA CYTL1 VAT1 CTTN TMEM45A ARHGEF12 GPNMB TENT5A GPX3
AKAP12 IGFBP4 CD9 MARCKSL1 RCN1 NXN

Gene set: BRD-K19166598_-666_HEPG2_6.0_h_10.0_um
